CPC017 SKB 24H-r(+)-6-bromo-apb-10.0
Homo sapiens, Enrichr library LINCS L1000 Chem Pert

Set type: genes differentially expressed after treatment with a drug or compound
Resource: https://clue.io/

Up-regulated or higher (83):
- DTNA (dystrobrevin alpha)
- PTMA (prothymosin alpha)
- PLSCR2 (phospholipid scramblase 2)
- SLC29A1 (solute carrier family 29 member 1 (Augustine blood group))
- NPEPL1 (aminopeptidase like 1)
- PLXNA1 (plexin A1)
- ERBB3 (erb-b2 receptor tyrosine kinase 3)
- RIMS2 (regulating synaptic membrane exocytosis 2)
- SLC22A1 (solute carrier family 22 member 1)
- PRX (periaxin)
- ZSCAN2 (zinc finger and SCAN domain containing 2)
- SOX11 (SRY-box transcription factor 11)
- BBS4 (Bardet-Biedl syndrome 4)
- SQLE (squalene epoxidase)
- RNASEH2A (ribonuclease H2 subunit A)
- SLC38A7 (solute carrier family 38 member 7)
- PLP1 (proteolipid protein 1)
- ERC2 (ELKS/RAB6-interacting/CAST family member 2)
- SRPK3 (SRSF protein kinase 3)
- PLTP (phospholipid transfer protein)
- SEC16A (SEC16 homolog A, endoplasmic reticulum export factor)
- SLC22A5 (solute carrier family 22 member 5)
- PLSCR4 (phospholipid scramblase 4)
- SERPINB13 (serpin family B member 13)
- ATP2C1 (ATPase secretory pathway Ca2+ transporting 1)
- G6PC2 (glucose-6-phosphatase catalytic subunit 2)
- SLC35E2A (solute carrier family 35 member E2A (pseudogene))
- ARHGAP28 (Rho GTPase activating protein 28)
- ZSCAN18 (zinc finger and SCAN domain containing 18)
- SPINK2 (serine peptidase inhibitor Kazal type 2)
- DEFB1 (defensin beta 1)
- SPPL2B (signal peptide peptidase like 2B)
- RPL31 (ribosomal protein L31)
- RFPL2 (ret finger protein like 2)
- HERC6 (HECT and RLD domain containing E3 ubiquitin protein ligase family member 6)
- EPS8L2 (EPS8 signaling adaptor L2)
- ZNF862 (zinc finger protein 862)
- NQO2 (N-ribosyldihydronicotinamide:quinone dehydrogenase 2)
- ULK2 (unc-51 like autophagy activating kinase 2)
- PLXDC1 (plexin domain containing 1)
- ZWILCH (zwilch kinetochore protein)
- SLC17A2 (solute carrier family 17 member 2)
- SOD2 (superoxide dismutase 2)
- FAM149B1 (family with sequence similarity 149 member B1)
- HAVCR1 (hepatitis A virus cellular receptor 1)
- SLC38A6 (solute carrier family 38 member 6)
- NUDT7 (nudix hydrolase 7)
- GDI2 (GDP dissociation inhibitor 2)
- PLS3 (plastin 3)
- GNL3L (G protein nucleolar 3 like)
- SRC (SRC proto-oncogene, non-receptor tyrosine kinase)
- MPP3 (MAGUK p55 scaffold protein 3)
- PLVAP (plasmalemma vesicle associated protein)
- SPN (sialophorin)
- ZSCAN5A (zinc finger and SCAN domain containing 5A)
- POLR3F (RNA polymerase III subunit F)
- SSTR3 (somatostatin receptor 3)
- GCAT (glycine C-acetyltransferase)
- SRGN (serglycin)
- PLOD2 (procollagen-lysine,2-oxoglutarate 5-dioxygenase 2)
- SLC3A2 (solute carrier family 3 member 2)
- SLC35E1 (solute carrier family 35 member E1)
- RPA1 (replication protein A1)
- SLC30A10 (solute carrier family 30 member 10)
- TPI1 (triosephosphate isomerase 1)
- RREB1 (ras responsive element binding protein 1)
- SNAPC3 (small nuclear RNA activating complex polypeptide 3)
- KLK8 (kallikrein related peptidase 8)
- POLR2J (RNA polymerase II subunit J)
- GAPVD1 (GTPase activating protein and VPS9 domains 1)
- DTNB (dystrobrevin beta)
- PODNL1 (podocan like 1)
- PLXNB1 (plexin B1)
- DNAH3 (dynein axonemal heavy chain 3)
- CAST (calpastatin)
- RFX1 (regulatory factor X1)
- SLC11A2 (solute carrier family 11 member 2)
- REEP4 (receptor accessory protein 4)
- SIKE1 (suppressor of IKBKE 1)
- NOP14-AS1 (NOP14 antisense RNA 1)
- POP5 (POP5 ribonuclease P/MRP subunit)
- PODXL (podocalyxin like)
- SERPINB3 (serpin family B member 3)

Down-regulated or lower (138):
B9D2, ST3GAL6, APOE, FPR2, DYRK2, BDH2, CHMP4A, CCHCR1, AMIGO2, DMP1, DPT, NUP133, PGRMC1, DNAJC2, CPS1, PRKCI, UBE2J1, CACNB1, ATXN2L, ELK4, HFE, EIF5A2, ALOX5AP, YWHAH-AS1, ZNRF4,
RBM6, ZNF84, CD55, KLF3-AS1, CAPZB, ACAN, DNAJC6, ATG9A, CAV1, C2, EXT2, PRB1, MBNL2, ARRB2, DRAM1, ACOX1, ALX3, RARB, ADAMTS9, ZPBP, HEG1, NALF2, HGFAC, C6orf47, RRN3,
ACOX3, PLEKHJ1, CORO1A, CDHR1, FLOT1, ZNF93, ATP9B, RBM15B, SGF29, CCDC106, CHRNG, ZNF783, ZP2, APOC4, GABBR2, HDC, POLR1HASP, FZD7, CXCL13, ARAP2, GABRG2, ADAM5, LAMA3, ZNHIT2, ZNF839,
B4GALT1, GHSR, ZSCAN16, ZYX, NPBWR2, ZNHIT3, CEACAM1, ZSCAN12, DNASE2, DOCK6, ZNHIT6, BMP3, USP1, ZNF79, COPS8, CHD3, CHD7, SSBP2, DDX27, NR2F6, ZNHIT1, BMP4, EPS8, ATP9A, PNLIPRP2,
NRF1, CD3E, LRCH1, ASGR2, GYS1, DSP, FUBP1, CDK1, ATG3, LOX, ZZEF1, ADSS2, ZRSR2, PGAP4, FDFT1, CAV2, CCNL1, NAXD, GP2, CCDC25, PMP22, CST8, RSRP1, DLEC1, CERS4,
CDC14A, PTGDR, EIF3M, APOOL, DDX19A, ATP6V0C, AP1M2, MAPKBP1, FSTL3, NTRK2, HCG4, CREB3L1, FAM234B
